MEF2D KD MOUSE GSE47150 CREEDSID GENE 366
Mus musculus, Enrichr library TF Perturbations Followed by Expression

Study: GSE47150
Set type: genes differentially expressed after knockdown, knockout, mutation or overexpression of the named gene
Resource: http://www.ncbi.nlm.nih.gov/geo/

Up-regulated or higher (281):
Aco2, Acot7, Actb, Actg1, Akr1a1, Aldoc, Amph, Ap2m1, Aplp1, Apoe, Arpc3, Atp1b1, Atp5f1a, Atp5f1d, Atp5mc3, Atp5mf, Atp5pb, Atp5pd, Atp5pf, Atp6ap1, Atp6ap2, Atp6v0c, Atp6v0d1, Atp6v0e2, Basp1,
Bex1, Bex2, Bex3, Bhlhe22, Bnip3, Bsg, C1qbp, Calm2, Calr, Cct5, Cct6a, Cd24a, Cd81, Cfl1, Chchd2, Ckb, Cox4i1, Cox5a, Cox5b, Cox6a1, Cox6b1, Cox6c, Cox7a2, Cox8a, Coxfa4,
Cpe, Crmp1, Cst3, Ctnnb1, Ctxn1, Dbi, Dnaja1, Dner, Dpysl2, Dstn, Dynll1, Dynll2, Eef1a1, Eef1a2, Eef1b2, Eef1g, Eid1, Eif3f, Eif4a1, Eif4a2, Eif5a, Elob, Enc1, Ero1a, Fabp7,
Fnbp1l, Fth1, Gabarap, Gap43, Gapdh, Gnb2, Gng3, Gpm6a, Gpm6b, Gpx4, H3f3b, Higd2a, Hint1, Hmgn1, Hsbp1, Hsp90aa1, Hsp90ab1, Hspa8, Hspd1, Itm2c, Laptm4a, Ldha, Ldhb, Ly6h, Fez1,
Map1lc3a, Mdh2, Mfge8, Mien1, Mlf2, Morf4l1, Morf4l2, Mpc1, Pfn2, Mrfap1, MT2A, Mt3, Psap, Myl6, Naca, Nbea, Nckap1, Ndfip1, Ndrg4, Ndufa1, Ndufa12, Ndufa13, Ndufa3, Ndufa8, Ndufb5,
Ndufc1, Ndufv3, Nedd8, Nme1, Nme2, Nnat, Nptn, Nrep, Nsmf, Oaz1, Olfm1, Olig1, Oxct1, Pabpc1, Pcna, Pdcd5, Pebp1, Pgam1, Pgk1, Pgrmc1, Pigq, Pkm, Polr2k, Pomp, Ppia,
Ppib, Ppp2r1a, Prnp, Psma2, Psma4, Psmb4, Psmb7, Ptges3, Ptma, Rab3a, Rbbp7, Rheb, Snurf, Rpl10, Rpl10a, Rpl11, Rpl13, Rpl13a, Rpl15, Rpl18, Rpl18a, Rpl19, Rpl23, Rpl23a, Rpl24,
Rpl26, Rpl28, Rpl3, Rpl32, Rpl35, Rpl35a, Rpl36al, Rpl36a, Rpl37a, Rpl38, Rpl4, Rpl41, Rpl6, Rpl7, Rpl7a, Rpl8, Rpl9, Rplp0, Rplp1, Rplp2, Rps10, Rps11, Rps14, Rps15, Rps15a, Rps17,
Rps2, Rps20, Rps21, Rps23, Rps24, Rps26, Rps27a, Rps28, Rps29, Rps4x, Rps5, Rps7, Rps8, Rpsa, Rtn1, Rtn3, Scg3, Sdhb, Selenow, Serinc1, Serpine2, Sh3bgrl3, Slc25a4, Snap25, Snap47,
Snca, Snrpe, Snx17, Snx3, Acat2, Sparcl1, Srsf5, Stmn1, Stmn2, Stmn3, Stmn4, Swi5, Sybu, Tbcb, Tecr, Thy1, Tkt, Tma7, Tmsb10, Tmsb4x, Tomm6, Tpi1, Tsc22d1, Tspan13, Tspan3,
Tspan7, Tspyl4, Tuba1a, Tuba1b, Tubb2a, Tubb2b, Tubb3, Ubc, Uba52, Uchl1, Uqcr11, Uqcrb, Uqcrc1, Uqcrc2, Uqcrfs1, Uqcrh, Vcp, Vdac1, Vdac2, Vdac3, Vps28, Vsnl1, Vti1b, Wasf1, Ywhab,
Ywhae, Ywhah, Ywhaq, Ywhaz, Zbtb18

Down-regulated or lower (233):
Aars1, Aars2, Abi3, Adat3, Ahcy, Aldh3a2, Allc, Ap1b1, Armcx2, Asb6, Atcay, Atf4, Bach2, Bbs5, Bgn, Bhmt, Bloc1s1, Blvrb, Bnip3l, Brinp1, Bzw2, Capn2, Ccdc47, Ccnd1, Ccnd3,
Cdh1, Cdsn, Cela1, Cela3b, Cenpi, Chn2, Clu, Cmas, Cnot8, Col6a1, Commd4, Copg1, Cops8, Coq2, Coro2b, Cse1l, Csk, Ctbp1, Ctif, Ctrb1, Cyp2e1, Dad1, Dcp2, Ddx42, Defa5,
Dnajc7, Dusp6, E2f2, Ears2, Ebp, Efl1, Emg1, Eml3, Eno1, Entpd2, Ercc5, Etv5, Fabp5, Fah, Fam149a, Fau, Fkbp10, Fkbp8, Flcn, Fmo1, Gamt, Garin2, Gchfr, Gga2, Galt,
Git1, Glmp, Gpc1, Gpr61, Grhl1, Hdac1, Hdac4, Hdac7, Hes1, Hey1, Hey2, Hps4, Hspb9, Idh3b, Ier5, Iffo1, Ifi30, Ift70b, Inpp5a, Itgb1bp1, Jpt2, Kera, Kif2c, Klk1, Krt1,
Lamp1, Leng8, Lim2, Lrif1, Lrrc19, Lrrc74b, Maea, Mael, Map7d1, Mapkapk3, Mars1, Matn2, Mex3b, Mex3c, Mfap5, Mgat4b, Mgst1, Mrpl37, Ms4a1, Mtmr12, Myl12a, Myoz1, Nbeal2, Ncapd2, Ndufa2,
Ndufb3, Nfe2l1, Nifk, Nmur2, Nop2, Npdc1, Nr1h2, Nsmce4a, Ntan1, Ntsr1, Nucb1, Oaf, Oca2, Olfml1, Olfml2a, Otud1, Pdia4, Pex11a, Pex13, Pheta1, Pitpna, Pls3, Polg2, Pon1, Popdc3,
Prelid3a, Prss35, Ptp4a1, Pvalb, Pxdn, Rab11fip5, Rai2, Rangrf, Rasa3, Rdm1, Rev1, Rgcc, Rnase1, Rnaseh2c, Robo4, Rpl7l1, Rps6, Sav1, Sdc1, Sec13, Sec23b, Sema4a, Serpinf1, Serping1, Sf3b4,
Sft2d3, Sftpb, Sgtb, Sh2d3c, Sh3bp1, Sh3pxd2b, Sirt2, Slc25a15, Slc30a7, Slc44a2, Slc4a2, Slc6a8, Smarcal1, Smim7, Snrpd1, Snrpd2, Snx4, Spanxn4, Spg21, Srpk1, St6galnac2, Sumo2, Sv2b, Tbc1d10c, Tekt4,
Tent5c, Thap11, Ticam1, Tinf2, Tlcd1, Tmem14c, Tmem175, Tmem184b, Tnfaip1, Tnfrsf18, Tnp1, Tpsg1, Tpst2, Tspyl5, Tuft1, Txk, Ube2a, Ubqln3, Ulbp1, Vamp8, Vcpkmt, Vps26a, Vps51, Wdhd1, Wdr36,
Wdr38, Wrap53, Xkr5, Ypel5, Zbed6, Zc3h12a, Zc3h18, Sp2
